# AMG-208

Organism: Homo sapiens
Source: Enrichr library LINCS L1000 Chem Pert Consensus Sigs
Set type: genes differentially expressed after treatment with a drug or compound
Resource: https://maayanlab.cloud/sigcom-lincs/#/Download

Up-regulated or higher (247):
KLF2, CCNB1IP1, TMEM268, ZBTB18, SHTN1, PELI2, HLTF, SOX9, ZNF217, CCNG1, AKR1B10, DAXX, EMC2, GNAQ, ID1, PEX5, CYCS, PAN2, GALNT12, BAMBI, IKBKE, MARCKSL1, TJP3, RBBP4, RARRES1,
DNAJC12, PDP1, CLEC3B, BBOX1, TCF7, SEC62, ADD3, TBL1XR1, TMT1A, HSDL2, TCN1, TNFAIP6, TMEM231, BBOF1, SLC22A4, CHPT1, CCNB2, CYP1B1, GABRP, ST6GAL1, GPX2, LUM, ALOX5, TCTN2, LGALS3,
VWA5A, ELK3, APOL1, EFNA1, C3, COL6A2, OPHN1, MAN1A1, ID2, TNFSF10, NUDT11, DEFB1, GRB7, PLCB1, SCD5, SDC4, OLFM1, CHCHD7, PIK3IP1, CASP7, LTF, PLCG2, SOSTDC1, AQP3, RBM47,
HAT1, FXYD2, MMD, GPRC5B, PDCD4, PTP4A2, GATM, JCHAIN, PRR4, CETN2, SIRT3, AKR1C2, TNFRSF21, EPS8, ERGIC2, SAT1, COL1A2, SCN3A, MARCKS, RNASE6, MAN1C1, HNMT, PDE9A, CPVL, NCOA4,
COX7A1, PENK, HEY1, CALR, COL9A3, CA2, CYBA, TSPAN7, MYBPC1, NANS, CCL20, AK4, NFIB, PCCA, ID4, WFDC2, NTRK2, PCOLCE2, C1S, CHMP4A, DKK1, CHN1, DLK1, GPRC5C, ELF3,
PIP, PIGR, NHERF1, CX3CL1, RGS10, ANP32B, NELL2, A2M, GPRC5A, CLDN8, ARHGEF6, MAP2K6, DIRAS3, IL2RG, UAP1, LZTFL1, KRT5, ASRGL1, GSDMB, CTNNB1, MT1X, ASS1, MLF1, CARMIL1, GPC3,
LYN, ITM2C, SCGB1A1, CAST, CFD, AKR1C1, KRAS, LAMP3, DIPK1A, ID3, PLPP3, KCNJ2, PBLD, CRLF1, PROM1, CXCL5, IGFBP5, ABCC5, FYB1, GLUL, IQCK, AKR1C3, KYNU, RBM34, KRT19,
TFPI, NIPSNAP2, PDE4A, RBM3, KMO, PADI2, NR2F1, CHI3L2, COL6A3, PTN, PGAP3, MPP1, ACVR1B, SERPINF1, PDZK1IP1, DRC9, CPS1, TNFAIP3, CFB, IL13RA1, SERPINA3, FOXF2, MSMB, SPINK1, IMPA1,
SECTM1, SRC, ALDH1A1, FUCA1, TEX10, PI3, ANPEP, TSPYL5, SERPINB9, TLR4, SPARC, CKB, TRAPPC3, SINHCAF, SLPI, OXTR, NKX3-1, CDC14B, TNIK, CA12, GPM6A, UGDH, PLIN2, MXI1, IDH2,
ANG, GNG11, CHMP6, NME5, RAB40B, IKZF1, ARID5B, BLNK, SLC2A10, POU2AF1, DUOX2, FGFR3, FCGBP, CP, GNAS, RNASET2, PGGHG, SDC2, NDRG2, BHLHE41, COX4I1, PRKCA

Down-regulated or lower (244):
CDH19 CLC ACTN4 ASNS TUBG1 TARP EPYC CCN5 FADS3 CD22 MYBL1 SLC39A6 LSM5 LRP8 AZU1 CYP39A1 CPE TAP1 SPP1 HOXB6 DMTF1 BCAM C1QB PRG2 NAV2
PSMC4 CXCL10 AIM2 SLC22A3 HBD FBXO11 TACC1 TAC1 IFRD2 NEFH PLEKHM1 MAP4K5 SMTN PRTN3 RALB HSPA8 TRIB3 PCP4 KIF1A ARMCX1 NAT1 LCP1 ABHD18 NR4A2 RHOD
THBS2 KCNK12 CDC45 TSLIG3A STIMATE CAMP HPGD FLG CRCT1 CEACAM8 UBR4 CILP KLHL20 CXCL11 S100A11 ANXA3 PLS3 CEACAM6 NXN DOCK9 MICAL3 RHBDF1 MFAP5 TNFSF4 OSBPL10
BST2 CD55 PCLAF EPHX3 PTGER3 DLC1 SULT2B1 CTPS1 KIDINS220 MTMR9 TYROBP AXL PTGIS GNA15 ESYT1 WT1 CHORDC1 PPID TP53I3 LCE2B EXT1 PTPRC GAS1 CDSN SPON2
CST3 TTLL7 SST AR DNMT3A AMIGO2 PXDN CTSG ENOPH1 FUT1 ODC1 RNASE2 DHRS2 MFAP2 TPBG CDA GULP1 LRRC37A3 DUSP11 COL10A1 PAFAH1B1 ITGAM GLS EMX2 AOX1
ARG1 DSC1 AZGP1 S100A12 LAMP5 PKD2 ALOX15B CHIT1 SFRP4 RAP1GDS1 ASPN SULF1 TUBB2B IDS IARS2 MPRIP ME3 CIAO3 MPPED2 CDC20 GAPDH RHOF VPS72 ITGB1BP1 JMJD6
APBB2 SRPRA NCF2 RBP1 MYH10 SLIT2 IFI27 WWC3 VPREB3 USP7 PRPF3 PEG10 MAMLD1 PRDX2 REXO2 DNAJA3 ELANE ACOT7 GBP1 PPFIBP1 SAMD4A TTC39A TWIST1 TYMS SNCA
MAPKBP1 PTS CCZ1B CALML5 RRM2 VANGL1 CALCA CDC42EP3 NDRG4 TSC2 TES TSPYL4 ZW10 IFI6 ITGA4 ESR1 EAF2 PYCARD MAGEA4 ATP8A1 MMP2 CELF2 PAWR KLK10 PLXNC1
MPDZ CCN2 IL33R RABEP2 NCAPD3 MLLT11 HACD2 MYO1D CSF2RB BASP1 BANK1 SLC38A1 COMP DACT1 PIEZO2 STUB1 HTRA1 BNC2 MTCL1 ITSN2 CITED2 HOPX AHNAK2 SEMA3B MICAL2
SVIL NFATC2IP HSD17B6 KRT2 CCN1 NOTCH2 NPTX2 ERG TXNDC9 EDN1 MAP7 AMOTL2 GAB2 NPIPB3 DAAM1 ADGRL2 SCEL CTSD DNAJB14
